Organism: Rattus norvegicus
Source: Enrichr library DrugMatrix
Set type: genes differentially expressed in rat or human cells and tissues after a compound
Resource: https://ntp.niehs.nih.gov/drugmatrix/

Up-regulated or higher (286):
Abca2, Abhd14a, Abhd8, Abt1, Acadl, Acadm, Acads, Acss2, Acy1, Acyp1, Adra1b, Ahcy, Ak3, Akr1b1, Akr7a3, Amacr, Amfr, Anp32a, Anpep, Anxa5, Aph1a, Apoe, Araf, Asic3, Aspg,
Atp1b3, Atp5f1a, Atp5f1d, Atp5mc2, Atp6v0b, Atp6v1f, Bdh2, C13h1orf116, C1qb, C1qc, Calb1, Ccl6, Ccng1, Ccr5, Cd63, Cd74, Chd1l, Chmp6, Ciao2a, Clcnka, Cldn3, Cndp1, Cnn3, Cox5a, Cox7a2l,
Cp, Cpq, Cpt1a, Cryab, Csrp1, Cstb, Cth, Ctsh, Ctss, Cyp2e1, Dao, Dcn, Ddi2, Decr1, Derl1, Dis3l, Dmgdh, Dnaja2, Dpp4, Dpys, Dstn, Echs1, Emc3, Entpd4, Ephx1,
Ephx2, Erlin1, Ethe1, Etnk1, Fah, Fam180a, Fam20c, Fhl1, Fkbp5, Fmo3, Folr1, Fst, Fth1, Fxyd2, G0s2, Gamt, Gclc, Gclm, Ggh, Ghdc, Gk, Gng13, Gnmt, Gnpnat1, Got2,
Grhpr, Grpel1, Gsr, Gstm1, Gstp1, Gucy1b2, Hacl1, Hadh, Hdac6, Herpud1, Hibadh, Hmgb1, Hnmt, Hnrnpf, Hpn, Hsd17b10, Hspa8, Iah1, Ibsp, Id2, Idh3g, Immt, Inmt, Irf7, Jade1,
Katnbl1, Kcna2, Kdelr1, Khk, Kmt5a, Lamtor2, Larp4b, Lgals8, LOC103690178, LOC679725, Loxl1, Lyz2, Manf, Mccc1, Mepce, Mgat4b, Mgp, Mgst1, Mif, Mpnd, Mrpl43, Mrpl9, Mrps23, Msrb1, Mtch2,
Mtmr11, Mtss1, Nap1l4, Napa, Nat8f3, Ndfip1, Ndufb8, Ndufs7, Nherf1, Nisch, Nop53, Nprl2, Nr2f2, Nrbp2, Nudt4, Nupr1, Oaf, Osgin1, P4hb, Pacsin2, Pbld1, Pccb, Pck1, Pdia3, Pdk2,
Pdlim4, Pex5, Pfdn5, Pklr, Pnpla2, Pnrc2, Ppp1cc, Ppp1r1b, Ppp2ca, Ppp3ca, Prap1, Prdx1, Prlr, Prodh1, Prrt1, Psma2, Psmb7, Psmc1, Ptges, Pxmp4, Pyroxd2, Rab11b, Rab29, Rai14, Rap1gap,
Rbm3, Retsat, Rfc1, RGD1565157, Rhoa, Rida, Rita1, Rpl10, Rpl23, Rpl29, Rpl35a, Rps10, Rps3a, Rps5, Rps7-ps20, Rpsa, Rrp7a, Rwdd4, S100g, Sae1, Sar1b, Selenbp1, Selenof, Selenop, Serping1,
Shisa5, Shmt2, Slc13a2, Slc22a12, Slc22a2, Slc25a10, Slc27a2, Slc2a5, Slc37a4, Slc38a3, Slc39a13, Slc3a1, Slc3a2, Slc45a3, Slc6a18, Slc7a12, Slco1a1, Slco1a8, Snn, Snrpel1, Spcs3, Spp1, Srrm2, Srsf11, Srsf5,
Stard10, Stx7, Sult1a1, Sult1c2a, Swi5, Sypl1, Tff3, Tmbim6, Tmem205, Tmub1, Tnf, Tns1, Tomm34, Tram1, Trap1, Trappc6a, Trmt2a, Tsc22d2, Tsc22d4, Txndc15, Txnip, Ube2b, Ugdh, UGT1A6, Umod,
Upb1, Uqcrc2, Urod, Use1, Usp2, Usp40, Vps51, Xpo1, Ybx1, Ywhah, Zfp746

Down-regulated or lower (314):
Aadat, Abcb6, Abhd14b, Acsl4, Acsm2, Acta2, Actl6a, Adamts1, Adi1, Adora3, Adss2, Agxt2, Aifm1, Akr1a1, Aldh6a1, Ankrd10, Anxa1, Apcs, Apoo, Arf4, Arid2, Arl2bp, Arl6, Aspa, Atp1b1,
Atp5f1c, Atp5mc1, Atp5mc3, Atp5pb, Atp5po, Atp6ap2, Atp6v0e2, Atp6v1c1, Atrnl1, Banf1, Bckdhb, Bex3, Bkgd, Bmal1, Bola3, Bri3, Bsg, Btg2, C13h1orf115, C18h18orf32, Calm2, Calm3, Calml4, Ccdc47, Ccl2,
Cdc42, Cdipt, Cela1, Cfl1, Chst10, Cisd1, Clpx, Cltrn, Cmbl, Cnot2, Col4a5, Col6a3, Coprs, Cops4, Cops9, Cox14, Crtap, Ctdsp1, Ctnnal1, Cwc27, Cx3cl1, Cxcl12, Cxcl16, Cyb5a, Cyb5b,
Cycs, Ddc, Defb1, Depp1, Dhrs3, Diaph1, Dlat, Dnajc15, Dpp7, Dram2, Dus1l, Dusp7, Eef1b2, Ehd1, Eif4g2, Eif5, Epcam, Ezr, Faap24, Fads1, Fahd2a, Fbln5, Fbxo7, Fbxw5, Fibp,
Flna, Fmc1, Fn3k, Fos, Fundc1, Fuom, Furin, Gadd45a, Gal, Galnt11, Gc, Gfm1, Glb1, Glmp, Glod5, Gnptg, Grn, Gsta2, Gsta3, Gstt3, H1f0, Haao, Hao2, Hbs1l, Hexa,
HIST1H4B, Hmga2, Hnrnpm, Hrg, Hsbp1, Hspe1, Htra1, Igfbp5, Igsf11, Inhbe, Itm2c, Itpa, Ivns1abp, Jun, Kifc1, Klc1, Pnp, Krt7, L3hypdh, Lactb2, Lamp1, Lamtor1, Ldha, LOC302085, Lrpap1,
Lsm10, Manba, Map4k3, Mbd3, Me1, Med1, Mims1, Mpc1, Mrpl15, Mrpl16, Mrpl17, Mrpl28, Mrpl42, Mrps16, Mrps24, Mrps25, Mrps7, Ncbp1, Ndrg1, Ndufa5, Ndufaf8, Ndufb11, Ndufb5, Nedd8, Cbfb,
Nid2, Nipsnap1, Nlgn2, Nnt, Nptxr, Nrep, Nsmaf, Nudt16l1, Pabir1, Pacc1, Pah, Palm2akap2, Papss1, Park7, Pcbp1, Pcolce, Pdcd6ip, Pecr, Pfdn1, Pgam1, Pgk1, Phb2, Phpt1, Pitpnb, Pkig,
Plac8, Plcg1, Pllp, Pnrc1, Podxl, Popdc2, Ppa1, Prc1, Prdx2, Prkra, Prmt2ip, Prodh2, Prps1, Prpsap2, Prxl2b, Psat1, Psmb3, Psmd2, Psmd4, Psph, Ptgds, Puf60, Rab11a, Rab17, Rbis,
Rbm8a, Rbp1, Rexo2, RGD1564906, Rhcg, Rhoc, Rin2, Rnase4, Rnf10, Rnf5, Rnpep, Rpl10a, Rpl12, Rpl39, Rpl6, Rps11, Rps19, Rps6, Rybp, S100a16, Sc5d, Scn4a, Scoc, Sdhb, Sert1,
Sesn1, Sf3b2, Sfrp2, Slc16a1, Slc17a5, Slc19a1, Slc22a18, Slc25a4, Slc25a45, Slc40a1, Smad5, Snw1, Sod1, Sparc, Spp2, Sptbn1, Src, Ssr2, St3gal6, Stmn1, Sumo3, Tacr1, Tagln, Tagln2, Tbca,
Tcea3, Tcp1, Tfrc, Tgm2, Tgoln2, Thada, Tjp1, Tmed10, Tmed7, Tmem126a, Tmem134, Tmem176a, Tmem256, Tmpo, Tnc, Tnfrsf9, Tollip, Tomm22, Tpcn1, Tpm2, Tprg1l, Trappc1, Trim28, Trim35, Tsc22d1,
Tsen15, Tst, Ttc1, Tubb4b, Tubb5, Uap1l1, Uhrf2, Uqcrh, Vdac2, Vdac3, Vps29, Wdr83os, Zfp36l1, Zfp469

Gene set: Atorvastatin-300 mg/kg in Corn Oil-Rat-Kidney-3d
